Gene set: IC-87114
Species: Homo sapiens
Database: Enrichr library Proteomics Drug Atlas 2023
Set type: proteins whose abundance changes after treatment with a compound
Resource: https://www.nature.com/articles/s41587-022-01539-0

Up-regulated or higher (146):
CWC15, ALOXE3, POLR2K, KIAA1143, PRKAA2, CLNS1A, BIRC5, GRTP1, KIAA0232, RBM4B, SAMD4A, DDN, RCHY1, NAP1L1, SPRTN, RWDD1, SDC1, ZNF616, ARHGEF39, PEG10, AKIRIN2, NADK, AAGAB, SLC38A5, PSRC1,
TRIM37, NASP, IL13RA1, TNNC2, DCLRE1B, HMCES, GALNT13, FZD3, ZNF655, SEZ6L2, DCTPP1, PTMS, RAD51AP1, ARHGAP11A, ARL2BP, CELSR2, TMEM39A, PCBP4, MAML1, RCN2, CENPH, RNF220, F2RL1, TROAP, TIMM8B,
DNAAF2, ARL16, TAF4B, MYL3, ZNF451, NES, CARD10, PRELID3B, CACNA1E, ANP32A, SGSM1, HELQ, ZNF503, KIAA1586, PARPBP, TPM4, ZNF92, PAIP2, ENSA, ABHD18, SPIDR, MROH6, COX5A, KLHL15, H1-2,
TMEM237, CGNL1, SPHK2, ZFAND5, GTF2A1, SCNN1A, ST3GAL4, PACRGL, JPT1, CDCA3, MARCHF7, ZNF428, ODC1, AP1S2, ENOX2, TPM2, NFKBIB, SNX10, GJC1, TBC1D12, DES, PTMA, MYO15A, TIMM10B, LRRC49,
RPL15, AURKAIP1, NFE2L1, NDFIP2, DENND5B, DEPDC7, TIMM9, ATP9B, GSTO2, PRKCH, SLC26A11, ZNF600, RNASEH2C, SLC25A39, HOXA9, ADCK1, ATMIN, CALU, HNRNPU, TAF1L, PPP1R2, NEK3, MEST, LRRCC1, REX1BD,
POMP, NIN, INO80D, PPFIBP1, SELENOK, CALM2, ZNF200, AUNIP, MBP, UBE2R2, RNF8, ZUP1, FRK, DENND4B, KANK3, ZNF124, BANF1, BAHD1, SOX6, HGH1, MPC2

Down-regulated or lower (147):
ST7 JRKL AK4 CHRD CCDC158 LAMTOR3 RPS21 FAM89A HLA-F GLMP ZFAT ZBTB44 RBFOX2 HSPB1 GM2A TMCO4 ZNF276 FBXO17 ETHE1 ARID5B GINS3 HEBP1 UNC119B NIPSNAP3A DMTF1
FAHD2A PPTC7 PLIN3 PPIH NIT1 APRT PPT1 CINP VHL CSNK2B ITPA TACSTD2 SLC4A3 PARK7 NAXD NEIL1 TMEM64 IRF9 ACTB MMP14 BCKDHB UQCRC1 POLR2L PLA2G12A CDK18
AIP UBE2L6 PGPEP1 KLHDC8B YDJC KLHL17 CCDC82 COA7 SUMF2 MSI2 ZC3H12A NMNAT3 ZNF823 S100A10 VMA22 THOC6 IAH1 MOCOS SPRYD4 NPC2 TUBAL3 SPTB PRDX5 MYL9 GPRASP2
MLF2 TRNAU1AP LRRC57 DUSP23 ZXDC CTSB EMC8 PPP1R14C ZNF12 LARP6 TIMP1 B9D1 TAX1BP3 FGFBP1 SON PNPO DCAF7 RIOX1 ADGRF1 GEMIN8 TOLLIP GAMT PM20D2 CETN1 TOMM40L
CIB1 FKBP7 ISG15 NDUFA2 EIF3I LTBP1 YPEL5 MRPL49 MAT2B WDR73 LSM2 CYBRD1 NIT2 NUDT15 OSTF1 TP53 KCTD18 TRMT112 PIK3CD PPIL3 RNASEH2A TATDN1 ZNF264 DDT SUMO3
TTC9C CCDC102A MYADM EMP3 LSM7 FSIP2 BPHL POLH SAXO6 ESD FN1 TXNDC17 NT5C SLC16A6 SPOP NDUFAF3 CFD IFT27 CST3 FKBP1A GPX1 LYST
